LJP005 PC3 24H-nilotinib-3.33
Homo sapiens, Enrichr library LINCS L1000 Chem Pert

Set type: genes differentially expressed after treatment with a drug or compound
Resource: https://clue.io/

Up-regulated or higher (39):
ALDH5A1, AMDHD2, BPIFA1, CCN2, CD55, CXCL8, DKK1, ENC1, ERBB2, FABP4, FOXO1, FUCA1, GABRP, GALC, HSPA1A, IKBKE, JAG1, LRBA, LY75, MAGEA3, MAGEA6, MAOB, MLF1, MYB, NAMPT,
PDLIM5, PLPP2, PPOX, PRG2, PROM1, PTGS2, SELE, SFRP1, SRSF7, STAT3, SYNE2, TARBP1, TNFRSF21, TSC22D1

Down-regulated or lower (64):
- NREP (neuronal regeneration related protein)
- CA2 (carbonic anhydrase 2)
- MMP1 (matrix metallopeptidase 1)
- LOX (lysyl oxidase)
- DDIT4 (DNA damage inducible transcript 4)
- ROBO1 (roundabout guidance receptor 1)
- BNIP3 (BCL2 interacting protein 3)
- SCD (stearoyl-CoA desaturase)
- HIGD1A (HIG1 hypoxia inducible domain family member 1A)
- TKT (transketolase)
- NBPF10 (NBPF member 10)
- PFKFB3 (6-phosphofructo-2-kinase/fructose-2,6-biphosphatase 3)
- EMP3 (epithelial membrane protein 3 (MAM blood group))
- CAV1 (caveolin 1)
- CSRP2 (cysteine and glycine rich protein 2)
- CASP1 (caspase 1)
- SLC16A3 (solute carrier family 16 member 3)
- ADM (adrenomedullin)
- TRD (T cell receptor delta locus)
- ENO1 (enolase 1)
- MAPKAPK3 (MAPK activated protein kinase 3)
- CCL4 (C-C motif chemokine ligand 4)
- ADIRF (adipogenesis regulatory factor)
- DKK3 (dickkopf Wnt signaling pathway inhibitor 3)
- DNAJC1 (DnaJ heat shock protein family (Hsp40) member C1)
- SCUBE2 (signal peptide, CUB domain and EGF like domain containing 2)
- RCAN2 (regulator of calcineurin 2)
- P4HA2 (prolyl 4-hydroxylase subunit alpha 2)
- AMD1 (adenosylmethionine decarboxylase 1)
- MAFB (MAF bZIP transcription factor B)
- MFAP5 (microfibril associated protein 5)
- ACKR3 (atypical chemokine receptor 3)
- TMEM176B (transmembrane protein 176B)
- DENND5A (DENN domain containing 5A)
- USP6NL (USP6 N-terminal like)
- NRCAM (neuronal cell adhesion molecule)
- GJA1 (gap junction protein alpha 1)
- NEFH (neurofilament heavy chain)
- WNT5A (Wnt family member 5A)
- PLOD2 (procollagen-lysine,2-oxoglutarate 5-dioxygenase 2)
- P4HA1 (prolyl 4-hydroxylase subunit alpha 1)
- GUCY1A1 (guanylate cyclase 1 soluble subunit alpha 1)
- MT1M (metallothionein 1M)
- DPP4 (dipeptidyl peptidase 4)
- ARG2 (arginase 2)
- TDO2 (tryptophan 2,3-dioxygenase)
- PCDH17 (protocadherin 17)
- MGLL (monoglyceride lipase)
- SLAMF7 (SLAM family member 7)
- TRDV3 (T cell receptor delta variable 3)
- FOLR1 (folate receptor alpha)
- PGK1 (phosphoglycerate kinase 1)
- NDRG1 (N-myc downstream regulated 1)
- HBB (hemoglobin subunit beta)
- RNASE6 (ribonuclease A family member 6)
- AK4 (adenylate kinase 4)
- E2F2 (E2F transcription factor 2)
- CHST15 (carbohydrate sulfotransferase 15)
- GLIPR1 (GLI pathogenesis related 1)
- GBP1 (guanylate binding protein 1)
- FAM13A (family with sequence similarity 13 member A)
- AKR1C3 (aldo-keto reductase family 1 member C3)
- RARRES2 (retinoic acid receptor responder 2)
- PPP1R3C (protein phosphatase 1 regulatory subunit 3C)
